BRD-K66944906_FRAXIDIN METHYL ETHER_VCAP_24.0_h_10.0_um
Homo sapiens, Harmonizome dataset LINCS L1000 CMAP Signatures of Differentially Expressed Genes for Small Molecules

Set type: small molecule perturbation
Association: gene-small molecule associations by differential expression of gene following small molecule perturbation
Measurement: gene expression by L1000 assay

Increased expression (6):
RPS11 1060P11.3 TIMM9 ACAT1 LDHB STOM

Decreased expression (10):
- CD9 (CD9 molecule)
- SERPINA1 (serpin family A member 1)
- NIBAN1 (niban apoptosis regulator 1)
- CKB (creatine kinase B)
- ARL4C (ARF like GTPase 4C)
- HES1 (hes family bHLH transcription factor 1)
- APBB2 (amyloid beta precursor protein binding family B member 2)
- CLEC5A (C-type lectin domain containing 5A)
- KRT13 (keratin 13)
- AUTS2 (activator of transcription and developmental regulator AUTS2)
